Gene set: K562 FLAVOPIRIDOL HCL 100NM 24H
Species: Homo sapiens
Database: Enrichr library Sciplex Drug Perturbation Signatures 2025
Set type: genes differentially expressed after treatment with a drug or compound
Resource: https://jaspar.elixir.no/

Up-regulated or higher (494):
ABCA3, ABHD5, ACTN4, ACTR3B, ACYP2, ADAT1, ADCY8, AFF1, AGAP3, AKAP11, AKIRIN1, ALDH1A2, ANKRD10, ANKRD12, ANKRD26, ANKRD28, ANO10, ANO6, ANP32B, ANTXR2, ANXA11, ANXA4, APTX, ARHGAP6, ARL15,
ARPC3, ARVCF, ASL, ATF7IP2, ATG10, ATP11A, ATP13A3, ATP1B3, ATP6V0A1, ATP6V0A2, ATP6V1E1, BAZ1B, BCL2L11, BCOR, BICD1, BICRAL, BIRC5, BMP2K, BRI3BP, BSG, BUD23, BZW2, CALM2, CAMKMT, CANX,
CBX5, CCAR1, CCDC47, CCDC91, CCT4, CDC37, CDC42, CDKL1, CEP170, CERS2, CES2, CFLAR, CGGBP1, CHD7, CHFR, CLASP1, CLASP2, CLPTM1, CLYBL, CNOT10, CNST, CNTN5, CNTNAP2, COCH, COG4,
COL15A1, COPE, COPG2, CORO1C, COX5B, COX8A, CPEB4, CPED1, CPSF1, CPSF6, CR1L, CRK, CRPPA, CSDE1, CSNK2A2, CSPP1, CTBP2, CTTN, CYBC1, CYP2R1, CYSTM1, DAXX, DCAF7, DDI2, DDX18,
DDX39A, DDX56, DEAF1, DENND1A, DENR, DFFA, DHCR7, DHX15, DHX34, DHX9, DIAPH1, DNAH14, DNAJC11, DNAJC6, DNAJC9, DNASE1, DNMT1, DOT1L, DPH6, DST, DYNC2I1, EDEM2, EFHC1, EIF3B, EIF3D,
EIF3I, EIF3J, EIF4G1, EIF4G3, EIF5B, EIF6, ELOVL5, ELOVL6, EMC1, EMC7, ENO1, EP400, EPG5, EPRS1, EPS15, ERCC6L2, ESR2, ETF1, EXO1, EZR, FBXW8, FGF13, FHIT, FLVCR1, FNIP1,
FOXO3, GALNT10, GALNT5, GART, GATA1, GATA2, GATAD2A, GCC2, GEMIN5, GGPS1, GLE1, GLO1, GMPR, GMPS, GNAQ, GOLGA4, GOT2, GTF2H3, GYPB, GYPE, H2AX, H2AZ2, HADHA, HAUS2, HBG1,
HBG2, HBS1L, HDDC2, HELQ, HEPH, HGS, HLCS, HM13, HMG20A, HMGCS1, HMMR, HNRNPD, HNRNPU, HSPH1, HUWE1, IGF2BP2, IGF2BP3, IGF2R, IMMP2L, IQCK, ITM2C, ITPRIP, KCNH2, KCNK1, KDM4C,
KIAA0753, KLHL22, KPNB1, KRCC1, KRR1, KTN1, LARP1, LARS1, LBR, LEPROT, LTBP1, LYRM2, LZIC, MACO1, MACROD1, MACROH2A1, MAP2K5, MBNL1, MBTD1, MCM3AP, MCM4, MDM4, MED15, MED23, MEF2C,
METTL15, METTL2B, MFSD12, MICAL2, MLXIP, MRPS18B, MSR1, MTG2, MTHFD1, MTHFD1L, MTHFR, MTR, MYADM, MYB, MYO16, NAALADL2, NACA, NBAS, NCAM2, NCOA4, NKTR, NLK, NLRP1, NONO, NPC1,
NPRL3, NRIP1, NSA2, NUBPL, NUCKS1, NUDCD1, NUP107, NUP155, NUP62, OCIAD1, OGFOD1, OLA1, OSBPL6, OXNAD1, PA2G4, PABPC1, PAFAH2, PALB2, PARP12, PCMTD1, PCYOX1, PDE4D, PDS5A, PDZD8, PEF1,
PES1, PEX26, PFKFB3, PGAP2, PHB2, PHF3, PICALM, PIK3R4, PITX1, PKIB, PKP4, POFUT1, POLE, POLK, PPARGC1B, PPHLN1, PPIG, PPM1F, PPM1G, PPP2R2A, PRAME, PRKAR1B, PRKAR2B, PRKN, PRKRIP1,
PRNP, PRPF38B, PRPF40B, PRRC2C, PTGES3, PUS7, QARS1, QSER1, R3HCC1L, RAB10, RAD51B, RAD54L, RANBP1, RBBP6, RBBP8, RBM15, RELN, RFX2, RHAG, RHOBTB3, RHOG, RILPL1, RNASET2, RNF217, ROBO2,
RPL10A, RPL11, RPL13A, RPL15, RPL18, RPL19, RPL21, RPL23A, RPL32, RPL35, RPL36, RPL36AL, RPL37A, RPL38, RPL5, RPLP0, RPLP1, RPLP2, RPN2, RPS10, RPS11, RPS12, RPS14, RPS17, RPS18,
RPS2, RPS21, RPS25, RPS27A, RPS3, RPS4X, RPS5, RPS6, RPS8, RPSA, RREB1, RSRP1, RTL10, RUNDC1, RUNX1, RYK, SACK1A, SACS, SAMD4A, SAMSN1, SASH1, SATB2, SCAPER, SCD, SCMH1,
SCML2, SDCCAG8, SDF4, SEM1, SERP1, SGMS1, SHMT2, SIMC1, SLC20A1, SLC20A2, SLC24A4, SLC25A36, SLC25A37, SLC35B4, SLC38A7, SLC6A6, SLCO2B1, SMARCC1, SMG7, SPATA17, SPC25, SPTBN1, SRFBP1, SRRM1, SRRM2,
SSX2IP, ST8SIA6, STAM, STAT5B, STT3B, STX3, STXBP5, SUMF1, SUMO1, TAF15, TAFA2, TANGO6, TASOR, TASOR2, TCP1, TFRC, TIMM44, TM9SF4, TMCO1, TMEM209, TMF1, TNFRSF1B, TNPO2, TOP3A, TOP6BL,
TP53BP2, TPM3, TPM4, TRIM14, TRIM16, TRIM24, TRIM44, TRIM66, TSPAN17, TTC13, TTI1, TUBB, TXNRD2, U2SURP, UBA52, UBAP2, UBE2D2, UBE2G2, UBN2, UBR4, UBR5, UFD1, USP14, USP8, UTP20,
VAPA, VARS1, VPS50, VWA8, VWDE, WAPL, WDFY1, WDR12, WDR36, WDR4, WDR73, WHAMM, WNT5B, WRN, WTAP, XPO5, YBX1, YBX3, YWHAB, YWHAG, ZBTB35, ZC3H18, ZC3H8, ZCCHC7, ZDHHC14,
ZEB2, ZFR, ZKSCAN1, ZMYND8, ZNF207, ZNF260, ZNF3, ZNF431, ZNF518B, ZNF609, ZNF611, ZNF638, ZNF780B, ZNF789, ZNF808, ZNF83, ZNF850, ZRANB3, ZSWIM5

Down-regulated or lower (499):
AAK1, AARS1, ABHD2, ABHD3, ABL2, ACACA, ACADM, ACBD3, ACSS2, ACTN1, ADAMTS3, ADD1, ADGRE2, ADGRE5, ADGRV1, ADNP, ADSS2, AGAP1, AGO1, AGO3, AHDC1, AIG1, AK1, AKAP9, AMBRA1,
ANAPC16, ANGPT1, ANKIB1, ANKRD17, AP3B1, APPBP2, ARF1, ARFGEF1, ARHGAP15, ARHGAP24, ARHGEF12, ARID3A, ARID4B, ARL6IP6, ARRB1, ASH1L, ASPH, ATAD2, ATAD2B, ATAD5, ATF5, ATG7, ATP11B, ATP2A3, ATP2B4,
BAZ1A, BAZ2B, BCAS3, BCAT1, BCL2L1, BCR, BDP1, BIRC6, BMPR2, BPTF, BRAF, BRIP1, BRWD1, BTBD7, BUB1, CALN1, CALR, CAPN2, CARD11, CASP8AP2, CBFA2T2, CBL, CCDC88A, CD2AP, CDC42BPA,
CDIN1, CDK13, CDKAL1, CDYL, CENPP, CEP152, CEP192, CEP350, CEP85L, CERT1, CHD6, CHD9, CHST11, CLIC4, CLINT1, CLIP2, CLSPN, CMIP, CNKSR3, CNOT1, CNOT4, COP1, COPA, CREB3L2, CRTC3,
CTDSPL2, CUL3, CUX1, CYRIB, DAND5, DCAF5, DCAF6, DDX42, DENND4A, DENND5A, DEPDC1B, DLGAP3, DNAJC1, DNAJC7, DNM2, DOCK11, DOCK8, DRC8, DYNC1H1, DYRK1A, E2F3, ECE1, ECPAS, EEFSEC, EIF4E,
ELAPOR2, ELP3, ELP4, ENOSF1, ENOX2, EPB41, ESRRB, EXOC4, EYA3, F8, FAM13B, FAM168A, FAM171A1, FAM178B, FANCA, FBH1, FBXL13, FBXL20, FBXO11, FBXO42, FCHSD2, FDPS, FER, FNBP4, FNDC3B,
FOXJ3, FOXP1, GABPB1, GABRE, GALK2, GATAD2B, GBE1, GFOD1, GFPT1, GGA3, GIPR, GLG1, GLUL, GNPDA1, GPATCH8, GPC5, GSK3B, GSR, GULP1, H2AC6, H4C8, HELZ, HERC1, HIP1, HMBOX1,
HMGA1, HNRNPA2B1, HP1BP3, HS2ST1, HSDL2, HSP90AA1, HSP90B1, HSPA5, HSPG2, ILRUN, INPP5B, INTS6, INTS7, IQGAP1, IQGAP2, IREB2, ITPR1, IWS1, JAK1, JMJD1C, KANSL1, KAT2B, KAT6B, KCTD20, KDM5B,
KDM6A, KHDC4, KHDRBS1, KIAA1328, KIAA1958, KIDINS220, KIF13A, KIF14, KIF20B, KIF2A, KIF2C, KLHDC10, KMT2A, KMT2C, KMT2E, KNL1, KRT8, LASP1, LATS1, LCORL, LDHA, LDLR, LIMS1, LIN28B, LIN52,
LIN54, LIN9, LMBR1, LRBA, LYN, LYRM4, MACF1, MAML2, MAN1A1, MAN1A2, MAP2K1, MAP3K2, MAP3K20, MAP3K5, MAP3K7, MAP4, MARK3, MBD4, MBD5, MCAM, MCU, MED13, MED13L, MEF2A, MEIS2,
METAP1, MFGE8, MICU1, MIER1, MINDY2, MKI67, MKLN1, MON2, MORF4L1, MRTFA, MSH3, MSI2, MUSK, MYO1D, MYO3B, NAA25, NBEAL1, NCOA1, NCOA3, NCOR2, NEBL, NEDD4L, NFAT5, NFATC2, NFATC2IP,
NFATC3, NFIA, NIBAN1, NMT1, NMU, NPLOC4, NR3C1, NR6A1, NRDC, NSD1, NSUN4, NT5C2, NUMB, NUP160, NUP205, NUP214, NUP98, NUSAP1, OGDH, OPA3, OSBPL3, OSBPL9, P2RX1, P4HA1, P4HB,
PARP4, PARPBP, PCCA, PCDH9, PDE3B, PDE8A, PDIA3, PDPK1, PEX14, PGPEP1, PHACTR2, PHACTR4, PHF21A, PHIP, PHTF2, PI4KA, PIAS1, PIK3CB, PIP5K1B, PITPNA, PLCD1, PLCL1, PLEKHA5, PLEKHM2, POTEF,
POU2F1, PPA2, PPM1H, PPP1R12A, PPP1R9B, PPP2R5C, PPP4R3A, PPP6R2, PRKAR2A, PRKCA, PRKCB, PRKCSH, PRMT2, PROC, PROS1, PSMD5, PTBP2, PTGES2, PTK2, PTMA, PTPN12, PTPN7, PTPRA, PTPRC, PTPRJ,
PTPRS, RAB11FIP1, RAB3GAP1, RABGAP1L, RANBP10, RARS2, RASSF3, RBM20, RBM6, RBMX, RCOR1, RERE, RFX3, RFX7, RICTOR, RINT1, RIPOR3, RNASE3, RNF111, RNF216, RNF24, RNPEP, RPL29, RPRD2, RPS6KA3,
RPS6KC1, RTN3, RTN4, SCAI, SCARB1, SCFD2, SEC14L1, SEC24B, SEC24D, SEC31A, SELENOF, SENP6, SENP7, SEPTIN6, SET, SETD2, SF3B1, SFTPA2, SH2B3, SHPRH, SIK3, SKIC3, SLC10A7, SLC12A6, SLC25A21,
SLC2A3, SLC37A3, SLC38A2, SLC38A6, SLC39A11, SLC44A5, SLC7A11, SLTM, SMAD3, SMC5, SMCHD1, SMYD3, SND1, SNRPD2, SNX29, SORBS1, SPATS2, SPIDR, SPOP, SPRED2, SPTA1, SQSTM1, SRP72, SRPK2, SRSF4,
SSBP3, SSH2, ST3GAL2, ST3GAL3, ST6GAL1, STAT3, STIL, STK40, STON2, SUPT3H, SUPT6H, SYK, SYNJ2, TAOK3, TBC1D5, TBL1XR1, TCAIM, TCERG1, TCF12, TCF25, TCF7L2, TENM1, TENT2, TFCP2, TGFB1,
THOC2, TIMP1, TMEM135, TMEM245, TMEM87A, TNPO1, TNRC18, TNRC6B, TPI1, TRAK1, TRIM27, TRIM37, TRIP12, TRPS1, TUBA1B, TXNIP, TXNRD1, TYW1, TYW1B, UBA2, UBB, UBE2H, UBE2L3, UBR2, UBR3,
UBXN7, UQCRH, USP15, USP32, USP34, USP47, UVRAG, VCL, WAC, WDFY2, WDR44, WWC2, XPR1, YEATS2, YES1, YWHAQ, YY1AP1, ZBTB20, ZC3H13, ZC3HAV1, ZFAND3, ZNF124, ZNF367, ZNF644
